Organism: Mus musculus
Source: Enrichr library RNA-Seq Disease Gene and Drug Signatures from GEO
Set type: genes differentially expressed between conditions of a GEO RNA-seq study
Resource: http://www.ncbi.nlm.nih.gov/geo/

Up-regulated or higher (499):
Gm20517, Irf8, Agfg2, Gm14389, Pla2g2d, H2bc4, Gm5884, Hba-a2, Prkca, Igha, Gh, Pitpnm2, Zfp773, Qtrt1, Rab11fip4, Sh2d2a, Gm6641, Odf2l, Tcerg1l, Kdm6b, Pde4d, Gm17976, Gm9392, Ccdc125, Pabir1,
Arap2, Pou5f2, Gm10039, Mid1, Zfp831, Vcpkmt, Sorcs2, Atg4d, Slco4a1, Egr3, H2bc18, Pon3, Gm11490, Lmo7, Hmgn5, Slc23a1, Marcksl1, Apol7e, Nudt13, Cep55, Cdca2, Zfyve21, Rasal1, Trp73, Hpgds,
Myom1, Art3, Galc, Emc6, Stag3, Ttk, Neil3, Gm650, Lrrn3, Trpm5, Tgtp2, Rpl27rt, Sbk1, Hbb-bh1, Rnf212, Gm13167, Oas1a, Dhrs3, Srgap3, Spn, Gm10251, Dnah1, Zfp939, Il2rb, Hmga1b,
Iscu, Il12a, Ercc6l2, Nrep, Tigd3, Kcnh1, Sik1, Phf19, Gpr55, Cry1, Ggnbp1, Xrcc4, Chpf2, Dab2ip, Naga, Plcxd1, Cdyl2, Ksr1, Gtf2h5, Gpr183, Nfkbiz, Pcdhgb8, Rassf7, Sirpa, Dtnbp1,
Gm19244, Wnk2, Adgb, Gm10175, Nfat5, Ciapin1, Tfcp2, Chd3, Senp8, F10, Ankrd33b, Asb6, Cntnap1, Jam3, Pdzd2, Inf2, Cr2, Stat4, Cnnm4, Adam6b, Suclg2, Grk3, Ighv1-26, Ca15, Ighm,
Atp6v0c-ps2, Gm28778, Lenep, Ephx1, Ms4a4b, Acaa2, Mkrn2, Kif16b, Adgrl3, Btbd19, Gm8369, Pla2g6, Rhbdf2, Rdx, Rslcan18, Ptk6, Gramd1b, I830077J02Rik, Usp17la, St7, Ambn, Pard3b, Fxyd1, Igkv6-13, Myo1f,
Ptgr1, Tlnrd1, Rps2-ps10, Tbc1d22a, Igtp, H2ac8, Hspbp1, Inppl1, Anxa11, Utrn, Gm13378, Ctsw, Mon1a, Sord, Acot8, Zfp956, Gpr21, Il9r, Rhox8, Colq, Qsox2, Cntln, Irgm2, RP23-355I5, Itm2c,
Igkv5-43, Pstpip2, Gm2316, Arhgap23, Slc25a10, Trim2, Adprs, Tent5c, Csrnp2, Dock9, Kifap3, Ighv1-55, Eya2, Cpped1, Vsir, Sytl3, Hdac8, Homer1, Gm7741, Gm21992, Spred1, Rnf151, Serpinb13, 2310061I04Rik, P2ry14,
Rap1gap2, Pde1c, Vipr1, Bglap3, Hcrtr2, Xylb, Trps1, Twnk, Arhgap33, Rrp12, Gm20696, Sh3bp2, Thap7, Fam174b, Igkv1-117, Pear1, Gm17137, Ercc2, Pus7l, Or2m12, Med12l, Zfp516, Ptpn22, Ighv4-1, Bhlhe40,
Vti1a, Igkv1-110, Cep164, 1810010H24Rik, Arhgef18, Dtx3, Zfp69, Dnai4, Gbp2, Osbpl1a, Otud7b, Kpna2rt, Cd72, Gm14292, Ntng2, Zfp827, Rnps1-ps, Arhgap24, Grip2, Setd1b, Trappc2, Cerkl, St3gal1, Ryr2, Lct,
Ccdc190, Ifi27, Chaf1a, Apip, Samd14, Dnaaf5, Scn8a, Dmxl2, Sack1d, Selenoo, Ighd, Baiap2, Myof, Dgke, Arsb, Cnksr3, Hpcal1, Gpaa1, Gm21596, Eme1, Recql4, Scgb1a1, Mgll, Kcnj2, Ndrg1,
Nr4a1, Ahnak, Unc5b, Sec61a2, Gm6525, Sh3bp5l, Ighv7-3, Optc, Slc24a2, Snhg16, Clcf1, Igkv4-70, Ranbp17, Rigi, Fbxl12, Ppp2cb, Zbed6, Rcn1, Abhd5, Wnt10a, Ighv1-50, Dgkz, Dynlt1b, Dync2i1, Ddx11,
Csf3r, Pde2a, Slc17a9, Rab24, Csta2, Klhl13, Ighv1-85, Fzd5, Lsm4, Stxbp1, Hbb-bs, Dnah8, Spata24, Tsen2, Nbeal2, Zfpm1, Dok4, Mbnl2, Rps6-ps4, Dcun1d4, Diaph3, Msantd2, Tnk2, Gm3055, Gm15780,
RP24-560O24, Myo19, Frmd4b, H2ac23, Evi5, Slc26a10, Gm14869, Ifit1bl1, Nynrin, Wdpcp, Arhgap9, Ldlrap1, Zfp119a, Gm8494, Gm13535, Herc6, Rgs4, Zan, Mab21l2, Mme, Gm14780, Ighv1-75, Kcnmb1, Ighv1-80, Gm7336,
Abtb1, Hip1r, Mcoln2, Rpp38, Scn4a, Tubg2, Spag5, Zcchc4, Tmem265, Ddx60, Erdr1x, Nedd4, Pacsin1, Zfp59, Dlg5, Pex6, Cd55, Gbp7, Htr1b, Tmem140, Rbm44, Sub1, Ppm1e, Slc26a11, Glo1,
Lars2, Acsf2, Syna, Htatip2, Gm15807, Wdtc1, Gm11805, Mical3, Pgm1, Prpf40b, Hbb-bt, Lck, Zfp692, Igkv3-4, Lyrm9, Naaa, Aldh6a1, Parp12, Gm43962, Igkv4-57, Faap100, Pla2g4b, Gm9726, Me3, B4galt6,
Rad51c, Xxylt1, Prcc, Gprin3, Gm16304, Itgb3, Lgals3bp, Epb41l4b, Cep89, Slco1a6, Satb2, Zswim6, Acsm2, Gm16305, Hirip3, Klrb1, Ggct, Atp10a, Ifit2, Dcaf15, Hspa12a, Ighv1-36, Naa20, Papln, Ankrd23,
Ighv3-6, Scml4, Naf1, Adora2a, Kcna3, Rdh10, Zfp526, Smg6, Tex14, Gm15789, Ntpcr, Gm13357, Slc7a6, Ccbe1, Serpinb6b, Prox1, Ptpn14, Rgs3, Miga1, Anln, Gm20431, Zkscan16, Kif5c, Trim6, H3c4,
Synj2, Specc1, U2af1l4, Traip, Clec2i, Adarb1, Cyp39a1, H2ac19, RP23-221P20, Gm6741, Usp44, Ptprj, Serinc5, Myo1d, Adhfe1, Gm15387, Nod1, Igkv6-25, Gaa, Nop2, Akap12, Mrpl45, Or51q1, Gm45062, Clca4b,
Plcb2, Hps4, Ldlrad4, Gm9034, Zap70, Fos, Cyp4f18, Gm9531, Ttll13, H2-Q5, Evc2, Znhit6, Igkv8-24, Mkrn2os, Mvk, Ighv9-3, Ighv1-2, Slfn8, Exoc2, H3c14, Stxbp5, Ighv1-81, Crocc, Irgm1

Down-regulated or lower (498):
Actb, Actg1, Actr2, Actr3, Aff4, Ago2, Aicda, Akap13, Ankfy1, Ankhd1, Ankrd17, Ankrd44, Anp32b, Anp32e, Apobec3, Arf3, Arhgap17, Arhgap30, Arhgdia, Arhgdib, Arhgef6, Arid1a, Arid3b, Arl5a, Arpc2,
Arpc4, Atad1, Atf7ip, Atl3, Atp5f1a, Atp5f1b, Atp8a1, Atrx, Azin1, B2m, Bach2, Baz1a, Baz1b, Bbx, Bcl6, Bicra, Birc6, Bmp2k, Iglv1, Bptf, Brd2, Brd4, Brwd1, Btg1, Btla,
C1galt1, Calm1, Calm2, Canx, Caprin1, Capza1, Capzb, Cbl, Cblb, Cbx5, Ccdc50, Ccna2, Cd180, Cd19, Cd22, Cd24a, Cd2ap, Cd37, Cd52, Cd53, Cd74, Cd79a, Cd79b, Cd81, Cdc42,
Cdv3, Celf2, Cenpe, Cep85, Cfl1, Chd9, Chst3, Ciita, Clcn3, Clic1, Cltc, Cnbp, Cnot1, Cnp, Copa, Coro1a, Cpsf2, Crebbp, Ctsh, Cybb, Cyfip2, Nopchap1, Dazap2, Dck, Ddx17,
Ddx5, Ddx6, Dek, Dennd4a, Dennd5b, Dhx9, Dip2b, Dmxl1, Dnaja1, Dock10, Dock11, Dock2, Dock8, Ebf1, Eef1a1, Eef1g, Eef2, Eif3a, Eif4a2, Eif4b, Eif4g2, Eif5, Elf1, Eml4, Eno1,
Ep300, Epb41, Etnk1, Ets1, Fam107b, Fcer2a, Fchsd2, Fcmr, Fcrl1, Filip1l, Fnbp1, Foxo1, Fryl, Fth1, Ftl1, Fubp1, Gabpb2, Gapdh, Gatad2b, Gcsam, Gdi2, Gm10275, Gm15427, Gm15500, GM15662,
Mtrnr2l7, Gm29216, Gm42927, Gm5641, Gna13, Gnai2, Gnas, Gnb1, Grk2, H1f4, H2-Aa, H2-Ab1, H2-D1, H2-DMa, H2-DMb2, H2-Eb1, H2-Ob, H2ax, H2az1, H2bc13, H3f3a, H4c4, Havcr1, Hcfc1, Helz2,
Hipk1, Hipk3, Hivep2, Hmga1, Hmgb2, Hmgn2, Hnrnpa1, Hnrnpa2b1, Hnrnpa3, Hnrnpf, Hnrnpk, Hnrnpu, Hsp90aa1, Hsp90ab1, Hsp90b1, Hspa4, Hspa8, Hspd1, Hsph1, Huwe1, Hvcn1, Ighg1, Ighg2b, Ighg2c, Ighg3,
Ighv1-72, Igkc, Iglc1, Iglc3, Ikzf1, Ikzf3, Il17ra, Ino80d, Iqgap1, Itgal, Itsn2, Jak1, Jmjd1c, Kat6a, Kdm2a, Kdm5a, Klhl6, Kmo, Kmt2a, Kmt2c, Kmt2d, Kmt2e, Kpna2, Kpna4, Kpnb1,
Laptm5, Larp4b, Lcp1, Ldha, Lnpep, Lpp, Lrrk2, Lsm14a, Lsp1, Ly6e, Lyn, Lyst, Macf1, Mad2l1, Man2a1, Mapre2, Mbd2, Mbnl1, Mcl1, Med13, Mef2c, Mga, Mki67, Mlec, Mob1a,
Ms4a1, Msn, mt-Atp6, mt-Co1, mt-Co2, mt-Co3, mt-Cytb, mt-Nd1, mt-Nd2, mt-Nd4, mt-Nd5, Mtmr14, Mtpn, Mybl1, Myo1g, Myo5a, Nap1l1, Nckap1l, Ncoa3, Ncor1, Nedd9, Nek7, Nfatc3, Nipbl, Noct,
Npm1, Nsd1, Nsd2, Nucks1, Nucleolin, Nup210, Oaz1, Oga, Pabpc1, Pag1, Papola, Parp1, Parp8, Pax5, Pcna, Pde7a, Pds5a, Pfn1, Phf6, Phip, Pik3c2b, Plcg2, Plek, Plekha2, Polr2a,
Pou2af1, Pou2f2, Ppia, Ppp1r16b, Ppp2r5a, Ppp4r2, Prdm2, Prkd3, Prpf8, Prr14l, Prrc2a, Prrc2c, Psmb8, Ptbp1, Ptbp3, Pten, Ptma, Ptp4a2, Ptprc, Pum2, Purb, Ifi209, Rab7, Rac1, Rac2,
Rack1, Ranbp2, Rapgef1, Rasgrp1, Rasgrp3, Raver1, Rbbp6, Rbm3, Rbm39, Rbm5, Rel, Reln, Rev3l, Rfc1, Rfx7, Rhoa, Rhoh, Rnf157, Rock2, Rpl10, Rpl10-ps3, Rpl10a, Rpl13, Rpl13a, Rpl14,
Rpl15, Rpl17, Rpl18a, Rpl19, Rpl21, Rpl23, Rpl23a, Rpl24, Rpl28, Rpl28-ps1, Rpl29, Rpl3, Rpl30, Rpl31, Rpl31-ps8, Rpl32, Rpl37a, Rpl39, Rpl4, Rpl41, Rpl6, Rpl7, Rpl7a, Rpl8, Rpl9,
Rplp0, Rplp2, Rps10, Rps11, Rps13, Rps15, Rps15a, Rps16, Rps17, Rps18, Rps2, Rps20, Rps23, Rps23-ps1, Rps24, Rps25, Rps27, Rps29, Rps3, Rps3a1, Rps4x, Rps5, Rps6, Rps6kb1, Rps8,
Rps9, Rpsa, Rubcn, Samhd1, Scaf11, Scd1, Sema4d, Serbp1, Serinc3, Serp1, Sesn3, Setd2, Setd5, Sf3b1, Sh3bgrl3, Slamf1, Slamf7, Slc25a5, Slc38a6, Slc4a7, Smarca4, Smc4, Smchd1, Smg1, Smim14,
Son, Sorl1, Sp100, Sp140, Spib, Spop, Srcap, Srgn, Srrm2, Srsf11, Srsf2, Srsf3, Srsf7, St6gal1, Stap1, Stk4, Stt3b, Swap70, Syk, Sypl1, Syvn1, Tardbp, Tcp1, Tln1, Tlr9,
Tmem123, Tmem131, Tmem72, Tmsb4x, Tnfrsf13c, Top1, Top2a, Top2b, Tpm3, Tpm4, Tpr, Tpt1, Trim33, Trip12, Trp53i11, Tuba1b, Tubb5, Tut4, Txn1, Txndc16, Ubap2l, Ubb, Ubc, Ube2d3, Ube2j1,
Ubr4, Ucp2, Uhmk1, Unc93b1, Usf3, Usp24, Usp34, Usp9x, Vps13a, Wapl, Wdfy4, Wdr26, Wnk1, Ywhab, Ywhae, Ywhaz, Zbtb20, Zbtb38, Zfp207, Zfp36l1, Zfp871, Zfp106, Zfp292

Set: IRF8 Spleen Knockout GSE70711
Study: GSE70711
